Gene set: CRCGN011_HEPG2_24H:D04
Species: Homo sapiens
Database: Harmonizome dataset Carcinogenome Chemical Perturbation Carcinogenicity Signatures
Description: n-phenyl-p-phenylenediamine.hcl 4.95 um perturbation at 24 h in HEPG2 (Carcinogenome)
Set type: small molecule perturbation
Association: gene-small molecule perturbation associations by differential expression of gene following small molecule perturbation
Measurement: gene expression by L1000 assay

Increased expression (49):
LCN2, BTK, CBR3, INPP4B, ABCC5, MYLK, HERC6, CHMP6, MOK, NR1H2, NOSIP, UBQLN2, SATB1, CHN1, RRS1, PEX11A, BIRC2, SLC1A4, ATP11B, DENND2D, FASTKD5, LY86, TIAM1, EVI2B, TAC4,
PAF1, VRK1, SERPINF1, NCF4, CD37, SLC27A3, NANOS3, PSMD10, CRYZ, MX2, ICOS, PARP2, EVI2A, JADE2, CLNS1A, SLC35A3, DIPK1A, MRPL48, ILKAP, MTERF3, C2CD2, LTC4S, EMP3, PKN1

Decreased expression (48):
IARS2 COG2 DNAJA3 LDHD MAP7 NRIP1 GNAS LOC102725023 KIR2DL4 KIR3DL3 SLC25A20 SLC35F2 ITGB1BP1 KIR2DS4 ZNF282 WDR7 MANSC1 HMBOX1 PARP16 GUK1 PIGT S1PR5 DFFB HHIPL2 SPAG4
FCHO1 SHPK KLHL35 GPAA1 PROZ CCDC25 FTCD ZNF467 MAPK13 ETFDH DAG1 CUL7 KIR2DS2 MARK1 UTP14A SLC8A2 ECEL1 MGRN1 OXR1 CAPN15 AGRP MECP2 DHX8
